Gene set: MCF7 QUISINOSTAT 1ΜM 24H
Species: Homo sapiens
Database: Enrichr library Sciplex Drug Perturbation Signatures 2025
Set type: genes differentially expressed after treatment with a drug or compound
Resource: https://jaspar.elixir.no/

Up-regulated or higher (499):
AAMDC, ABHD18, ABHD3, ABTB2, ACADSB, ACAP2, ACLY, ACSBG1, ACSL3, ACSS2, ACTG1, ADAMTS17, ADAMTS6, ADGRV1, AFG2A, AGMO, AGTPBP1, AKAP13, AKAP6, ALDH6A1, ALDOC, AMN1, AP1B1, APLP2, APOD,
ARHGAP26, ARHGAP9, ARIH1, ARL8B, ARMH4, ARRDC4, ASL, ATG4B, ATP1B2, ATP1B3, ATP2B4, ATP6AP2, ATP6V0A1, ATP6V0D1, ATP6V1D, ATP6V1H, BAIAP2L1, BAIAP3, BBS9, BCAS2, BCKDHB, BOLA1, BSG, BTAF1, C1S,
CACUL1, CADM2, CALM1, CALN1, CALR, CALU, CBR4, CCDC148, CCDC47, CCDC88A, CCNYL1, CCSER2, CD81, CDH12, CDKL5, CDON, CEACAM20, CEP112, CEP290, CERS6, CFAP299, CGREF1, CHKA, CHPF, CLCN3,
CLEC16A, CLIP2, CLU, CMSS1, CNNM2, COG5, COL26A1, COPA, COPE, COTL1, COX6A1, CPEB4, CPED1, CPM, CREB3L2, CRISPLD2, CYP46A1, CYTH3, DACH2, DBI, DCAF7, DENND2C, DENND3, DENND4A, DHRS2,
DLGAP4, DMXL2, DNAH12, DNAH3, DNAI1, DNAJC1, DNAL1, DOCK4, DPF3, DPM1, DZANK1, EDA, EDEM3, EEF2, EGFL7, EIF4EBP2, ELMO1, EMC3, EML4, ENOX1, ENTREP2, EPPK1, ERBB4, ERN1, ETV7,
EXOC6B, EXT1, EXTL3, FAM117A, FAM174B, FAM234A, FAM53C, FAM91A1, FARP2, FBH1, FBXL2, FBXL7, FBXO33, FDFT1, FGD6, FGF12, FHIT, FIRRM, FMNL2, FRMD5, FRYL, FSTL5, FTCD, FTL, FTO,
FYN, GABRB3, GATAD2B, GBP2, GCH1, GCLC, GCNT2, GDE1, GDPD1, GLCE, GLS2, GM2A, GMCL1, GMDS, GNG7, GNS, GOLGB1, GOLM2, GOLT1A, GPATCH2L, GPHRA, GPR137C, GPR155, GRB2, GRN,
GSK3B, H2AC6, H2BC15, H2BC5, H2BC8, H3-3B, H3C12, H3C4, H4C8, HABP4, HADHB, HEATR5A, HERC1, HIP1, HLTF, HMGCR, HMGCS1, HSD17B11, HSP90AA1, HSP90B1, HSPA5, HYCC2, IDH1, IDI1, IFT52,
IFT88, INPP5F, INSIG1, INTS1, INTS6L, IRGM, ITPR1, ITPR2, ITSN1, JPT1, KCNAB1, KDM1B, KDM5B, KIDINS220, KIF3A, KIF5C, KLHDC10, KLHL13, KNTC1, KREMEN1, KTN1, L2HGDH, LAMP2, LDAF1, LDLR,
LGMN, LIMA1, LMBR1, LMTK2, LMTK3, LPCAT3, LPIN1, LRP6, LRRC28, LUZP1, LYST, MACROD2, MAGT1, MAP1LC3B, MAP2K6, MAP3K13, MAP3K3, MAPK10, MAPK8, MARCHF3, MARCHF6, MARK3, MBD5, MCCC1, MEGF9,
MEIS1, METAP2, MFSD8, MIA3, MICAL3, MICU1, MINDY3, MKNK1, MLF1, MLLT3, MORF4L1, MPP2, MT1X, MT2A, MTHFR, MTMR14, MUSK, MYCBP2, MYH14, MYO10, NARS2, NBEA, NBEAL1, NCAM1, NCAM2,
NCOA3, NDUFV1, NEK1, NFU1, NLK, NME7, NOSIP, NPC1, NPC2, NPLOC4, NPTN, NR3C2, NR6A1, NRXN3, NSMCE2, NUBPL, NUMB, NXN, ODF2, OSBPL8, OTUD7A, OTULINL, P4HB, PABPC1, PARP16,
PARP4, PCBP3, PCDH9, PCLO, PCNX4, PCYOX1, PEAK1, PHF14, PHF20L1, PI4KA, PIGF, PIK3C2A, PIK3R4, PILRA, PIP5K1A, PITPNA, PKM, PKNOX2, PLCL1, PLD3, PLEKHB2, PLEKHM3, PMEL, POLG2, PPARD,
PPFIA1, PPHLN1, PPIB, PPM1D, PPM1E, PPP1R3A, PPP4R4, PRDX1, PRIM2, PRKCA, PSMD2, PSMD4, PSMD6, PTEN, PTGES2, PTPN1, RAB7A, RABGAP1L, RAD51B, RALGAPA1, RALGAPA2, RANBP10, RARS1, RBBP5, RBM6,
RERE, RNASE7, RNF114, RNF19A, RNF216, RNFT1, RNFT2, ROBO1, RORA, RPL28, RPL3L, RPS18, RPS5, RSU1, RTN3, RTTN, RUBCN, SBF2, SBNO1, SCD, SCPEP1, SEC22A, SEL1L, SELENOP, SENP5,
SEPTIN6, SERTAD2, SEZ6L2, SFTPA2, SGPL1, SIPA1L3, SIRT2, SKAP2, SKIC3, SKP1, SLC16A10, SLC23A1, SLC25A21, SLC26A5, SLC27A1, SLC30A9, SLC31A1, SLC35D4, SLC35F4, SLC39A9, SLC45A4, SLC4A8, SLIT2, SMG1, SMYD3,
SND1, SNX1, SNX29, SOAT1, SORBS1, SORT1, SPAG9, SPATA17, SPTLC2, SQLE, SQSTM1, SREBF1, SRGAP2, SRRM3, SSBP2, STAT1, STAT3, SUFU, SYAP1, SYNJ2BP, TAF13, TAF3, TAOK3, TASP1, TBC1D32,
TBCE, TCFL5, TCN2, TENM1, TEX14, TEX2, TFDP2, THEM4, TIMP3, TMBIM6, TMCO1, TMEM135, TMEM67, TMOD2, TMPRSS9, TMTC2, TNFRSF10B, TNIP2, TNKS2, TOM1L2, TOR1AIP2, TP63, TRHDE, TRIM2, TRIM37,
TSC2, TTBK2, TTC1, TUBA1A, TUBB4A, TUBD1, TXNDC16, TXNIP, TXNRD1, TYW1, TYW1B, UBA52, UBAP2, UBE2H, UBE2O, UBE4A, UBL4A, UBR3, UGGT1, ULK4, UNC13B, USP15, USP49, USP8, USP9X,
VCL, VDAC2, VMP1, VPS53, WASHC4, WDR17, WDR26, WDR37, WDR44, WDR70, XPR1, XRRA1, ZBTB20, ZBTB43, ZCCHC14, ZCCHC17, ZER1, ZFP90, ZHX3, ZKSCAN1, ZKSCAN5, ZNF277, ZNHIT1, ZSWIM6

Down-regulated or lower (499):
NALF1, ATXN2, ENOSF1, RPS8, KCNK6, UGDH, NCOA2, ITGB4, MTCL2, CHD4, RGS6, CARMIL1, B4GALT1, TCF7L2, HECW2, DLG5, STRN3, KDM2A, TLK1, ELOF1, ATXN7, COL4A5, DST, ZFHX3, NR2F2,
COX8A, SYTL2, CUEDC1, DDX6, PLCB1, RNASE3, SYNE2, FBP1, CYRIB, LNPEP, BPTF, SEPTIN9, ITPRID2, RBM39, PIK3R1, ATIC, USP34, TANC2, LSM14A, GTF2I, RPL37A, PAN3, MDM2, EPS15L1, AKAP9,
MLLT10, BBX, CALCR, PITPNC1, KDM3B, ATP8B1, RPL15, BRWD1, PTMA, RERG, HS6ST3, PTPRK, STARD10, FNBP4, ADNP, KANSL1, TP53, PARD3B, CD63, ANKS1B, ARID1B, CASK, SIDT1, CTNND2, SUMF1,
TUBB, LONRF2, MROH1, FZR1, BIRC6, SLC39A6, TUBA1B, ZNF652, STAG2, PRC1, AOPEP, GAPDH, ETF1, EXOC4, BAZ2B, WDFY3, BRCA1, FXYD3, MYH9, ERBIN, EPHA4, CLIP1, RREB1, PCNT, SKA2,
CCSER1, DDX17, PRKCE, TPD52, AHNAK, MAP4, DSCAM, TBL1XR1, NCOR1, SPPL2A, RACK1, PCED1B, GNAS, ZNF638, FUT8, MREG, LGALS3, INPP4B, PTBP3, TBC1D9, NT5C2, SGCG, HNRNPUL1, CUX1, EHMT1,
DIP2C, DSPP, ESRP1, SDK1, CSE1L, VPS72, TMPRSS4, RNF115, MED13, SNTB2, CHD6, GRHL2, TET3, SMIM14, PATJ, SH3D19, DOCK1, NSD1, MYOF, RSF1, DCDC2, DENND1A, SHISA9, DICER1, BCAS4,
MAP4K3, NPAS3, ARFGEF1, HS3ST3A1, MAP7, UBTF, GSE1, UNK, KAT6B, CTCF, LMNB1, HMGB1, AGO2, HSP90AB1, BCL2, ZMYND11, PHACTR2, RPL30, IGFBP5, PXDN, ZNRF1, ARSG, EIF3A, BMPR2, HDGF,
EPCAM, PRLR, LY6E, IGF1R, ECPAS, DLG1, PTK2, TCF25, TBC1D5, TBL1X, PLCB4, NFIB, PPDPF, APBB2, SEMA3C, ANLN, DDAH1, XPO1, PPP1CA, APPBP2, OLA1, NAV1, RNASE12, RUNX1, COP1,
RPS2, PFN1, VGLL4, KRT18, EIF4G1, CDV3, MAP3K20, EVL, SMC4, PACS1, LYPD6B, FBXL17, PDXK, NPDC1, NHERF1, NCAPG2, CTBP2, SRSF4, RPS29, ELAPOR1, YWHAZ, GMPS, NHSL1, KRT8, GPC6,
ENO1, SAPCD2, SFXN2, DHTKD1, TRPS1, JUP, NRCAM, CELSR2, ADAMTS19, LLGL2, TMPO, SPATS2, ASAP2, XIAP, TMOD3, KIF13A, RHOBTB3, XBP1, HDGFL3, PTBP2, EMP2, ARID2, PRKAR1B, ZMYM2, PBX3,
TET2, GTF2IRD1, PHIP, SRGAP1, STARD13, NOS1AP, LPCAT1, HM13, CENPF, TMEM150C, RBM47, TOP6BL, RAB31, THRB, SLC7A2, RFX7, NUCKS1, PLXDC2, PHC3, TMCC1, RAB11FIP3, ZMYND8, HUWE1, SLF2, TRIO,
TNRC18, PRRC2B, THOC2, BTBD7, OSBPL10, ERBB3, SET, SLC1A5, NPEPPS, PARD6B, PMEPA1, MKI67, NEBL, DIDO1, EEF1A2, ATXN7L1, NIPBL, MAST4, ACBD6, ATAD2, ALCAM, USP32, GPRC5A, SON, PDS5A,
DGKH, SPIDR, GATA3, NAALADL2, GNAQ, TOP2A, SIPA1L1, AGAP1, HSPB1, PARD3, DIP2B, ZHX2, TPD52L1, SACK1B, SETD2, KYNU, MACF1, MYO5C, KPNB1, SRRM2, MIS18BP1, REV3L, ADGRG6, MB21D2, ESR1,
TMSB10, KRT19, APP, ARID1A, HECTD1, RPL13A, ITGB5, GREB1, PIEZO1, FLNB, PCSK6, SVIL, YWHAE, ARHGAP10, DTNA, TRIM56, ANKRD11, AREG, FOXP1, CXXC5, NCKAP5, CREBBP, RMND5B, LARP1, AMZ1,
RPS6, PRRC2C, CYB561, REEP3, KMT5B, PTPRA, ACTN1, ANK3, TSC22D1, PKN2, RDX, FANCI, DYRK1A, BCAS3, THSD4, TPM4, FGF13, SFPQ, CLDN3, PKP4, LARGE1, ATP9A, HIPK2, BRIP1, PUM2,
HIF1A, CSDE1, MRPL13, MALRD1, TENM3, SHANK2, TRIM33, NRP1, ARID4B, PBX1, CTSD, NPNT, RMND1, JARID2, PSPC1, S100A10, R3HDM2, SENP6, UBC, AK1, LRP1B, PDS5B, PGR, TPX2, SCUBE2,
ADCY1, ANP32B, ZNF609, ELP2, ATXN1, CACNG4, PTPRG, JMJD1C, MSI2, NSD2, AGR2, CA12, RAD21, CHD9, ASPM, STC2, FAM120A, UBE2E1, NRIP1, CBX5, EIF4B, TFF1, PDE8A, MLPH, DNMBP,
SULF2, EEIG1, PCDH7, TRPM7, GNB1, RPRD2, VAV2, AVL9, PUS7, BRCA2, GNGT1, KAZN, TCF12, BMP7, BAZ1A, ARFGEF3, RPS11, SPOPL, IRS1, SGMS1, LRIF1, LDLRAD4, CLSTN1, PRR11, IQANK1,
UBE2R2, BAZ1B, COBLL1, SPTSSB, RPS17, GREB1L, XRCC5, SCAF11, NRG3, ASH1L, NECAB1, ACTN4, CCDC170, ATRX, CCND1, TNPO2, LTAP1, PRKDC, NAP1L1, MED13L, TLK2, MAP3K1, HACD2, RBPMS, ZFR,
SLC6A14, GABPB2, HNRNPF, NF1, SH3BP5, MAML3, SMAD3, YY1, GFRA1, LPP, TMEM164, PTPRF, MTDH, SMIM44, NMD3, TMEM64, CELSR1, SMARCC1, FOXO3, SLC24A3, EIF4G3, CLDN4, SLC38A1, PAWR
